Organism: Mus musculus
Source: Enrichr library RNAseq Automatic GEO Signatures Mouse
Set type: genes differentially expressed between conditions of a GEO RNA-seq study

Up-regulated or higher (250):
Lrp13, H4c14, Rps12-ps3, Tgfb2, Sorbs3, Gprin1, H2bc4, Ptk2b, Dynll1, Kctd15, Tpst1, Gm11627, Ulk4, Vwa3a, Gask1b, Rasa3, Klhl5, Actn4, Csrp1, Csk, Cnp, Sprr2a3, Pde5a, Mmp23, S100a6,
Ptn, Dmtn, Dock6, Pdcd5-ps, Trim47, Unc5b, Prmt2ip, Rbx1-ps, Castor1, Edem2, Npr3, Piezo1, Dmrt2, Synm, Tpm3, Unc119b, Sntb2, Rps19, Gsn, Nherf1, Zfp36l2, Gng11, Niban1, Tmem102, Tspan9,
Mical1, Mxra7, Cebpg, Mdk, Arpc1b, Pdlim7, Uba7, Arhgef2, Boc, Fzd2, Trmt112, Rbms3, Sod3, Dab2ip, G6pdx, Mmp14, Tgfb1i1, Ddr2, Ctsz, Il2rg, Cyb5r3, Krt6b, Pdgfb, Gtsf1, Pcbp3,
Pde10a, Lta4h, Pgbd5, Cmip, Rpl37a, Fhl1, Ptk2, Bok, Lhx1, Cntln, Reep2, Syne2, Capn6, Hsp90aa1, Casp8, Pde9a, Anp32a, Cfl1, Acap2, Cavin3, Cyp39a1, Ccdc80, Tmem200b, Casp12, Gm20683,
Myl6, Plk2, Mcam, Rab4a, Nme7, Cd9, Bin1, Acta1, Marveld1, Ampd2, Eva1b, Rpl31, Hypk, Stim1, Tmsb4x, Nin, Rps15, Rhbdl1, Icosl, S100a10, Wasf2, Mpp1, Pyroxd2, Phlda3, Anxa4,
Ccnd1, AC152063.15, Rtl1, Anxa2, Ptgs2, Sgk1, Lrp1, Pam, Trib3, 2200002D01Rik, Cavin1, Mthfd2, Prss23, Napepld, Klf8, Map1a, Als2cl, Dtx2, Myo10, Smad1, Sat1, Lims2, Rtn4, Pfkfb1, Ephx1,
Clu, Ecm1, Irag1, Cyb5a, Tmem45a2, Ldlrad3, Nmt2, Syn1, Krt18, Hsd3b1, Gm21988, Ptx3, Rhoc, Neb, Cdc42se1, Ankrd1, Gjd3, Afdn, Slc7a8, Cyld, Ptgr1, Cyp2r1, Abi1, Capg, Fyb1,
Slc43a3, Iah1, Timp2, B2m, Litaf, Fgf6, Myl1, Cuedc1, Abcb4, Cttnbp2nl, Mylpf, Cdkn1c, Neu3, Loxl2, Dnase2a, Tnfrsf1a, Kdelr3, Igf2, Coro1c, Srf, Rps16, Efnb2, Rpl38, Tm4sf4, Rhog,
Trpv2, Ifit2, Agfg2, Cimap1c, Tgm2, Cldn7, Gnai1, Zfp36l1, Casq1, Nupr1, Gucy1b1, Pir, Tent5b, Sparc, Hspb1, Cspg4, Sh3d19, Habp2, Tspan17, Ralbp1, Ttyh2, S100a11, Efhd2, Ptms, Shisa4,
H1f2, Cx3cl1, Pgf, Nlrc3, Nfatc4, Creb3l1, Prcp, Qsox1, Mgst1, Loxl1, Gpnmb, Rras, Adam15, Tpt1, Tmem229b, Spmip4, Adgrg1, Tomm6, Nfkbie, 2310033P09Rik, Asns, Shisal1, Luc7l3, Uchl1, Cercam

Down-regulated or lower (250):
Rapsn, Ephb3, Ldhb, Wfdc1, Asb8, Dync2i2, Aars2, Sh2d4a, Akr7a5, Fbxw4, Agpat2, Rorc, Gpsm1, Atp13a2, Vldlr, Ckm, Tmed9, Tmem143, Anks1, Prpf19, Mmp15, Ndufv1, Sema3b, Tfpi, Tmem177,
Abcc8, Ptprs, Bckdha, Dapk1, Mrps27, Aarsd1, Htra1, Fam161b, Il11ra1, Lpin1, Acads, Camk2b, Twf2, Corin, Ttc12, Szrd1, Mterf2, Lama5, Mybpc3, Whrn, Sema4d, Colq, Adamts7, Ucp2, Ankrd9,
Pgap4, Gm10359, Grm1, Nt5c3, Gm4366, Epn3, Gm28635, Gatd3a, Smyd2, Clcn1, Idh3b, Tmc7, Sbk1, Gm10039, Zfp629, Scn5a, Hhatl, Iba57, Ucp3, Ppm1l, Apoo-ps, Tcp11l2, Acta2, Ppif, Atp8a2,
Fgl2, Lrfn4, Gm28035, Doc2g, Gm10175, Coq8a, Plxnb2, Mlf1, Pfkm, Celsr1, Pheta1, Klhdc2, Eci2, Lrrc15, Slc41a3, Siae, Fbln1, Dis3l, Miga2, Akap1, Slc38a4, Kdelr1, Vdac1, Tha1, Jmjd7,
Pfkfb2, Kcnj12, Slc37a4, Apbb1, Dcaf4, Kcnk3, Fbxo10, Lamb3, Gal3st2c, Kcnj11, Akt2, Smpd1, Mgrn1, Adprhl1, Gm7889, Phospho1, Mapk10, Nomo1, Ppa2, Nt5dc2, Itpr1, Gm8113, Fasn, Uqcrc1, Me3,
Itgb1bp2, Strip2, Plin5, Polrmt, Dnajb13, Masp1, Frem2, Elmod3, Fgf13, Slc20a2, Rdh13, Paqr9, Actr3b, Ift81, Nr2f6, Nlrp10, Med24, Mrm1, Nnt, Ezr, Obscn, Dusp18, Trim35, Eml2, Psap,
Trmt5, Tmem63b, Irx4, Cadm4, Slc25a34, Asb10, Pdzrn3, Rsph3b, Exoc3, Rragd, Dyrk2, Ldha, Prkag1, Dsc2, Cryz, Igdcc4, Phf24, Atp9a, F3, Slc25a11, Mylk3, Metrnl, Myom2, Gm10693, Abhd14a,
Dhx34, Rogdi, Kansl2-ps, Gpr22, Slc38a2, Vapb, Polr1e, Isoc1, Gsg1l, Fuca2, Myzap, Cyp2b23, Gm12671, Gm45234, C2cd5, Prkab1, Ech1, Clip4, Crat, Klhl30, Zfyve21, Homer2, Popdc2, Ehbp1, Jph2,
Bcam, Gnb3, Gja3, Kiz, Atad3a, Unc45b, Gon4l, Perm1, Pex7, Gm8203, Mrrf, Armh4, RP23-145I16.3, GM15440, Naa35, Ntn4, Gramd4, Slc27a1, Fbxw7, Dipk1b, Fbn2, Sgca, Rrad, Esrra, Eif4a-ps4,
Slc60a2a, Trabd2b, Rxrg, Emilin2, Apc2, Adamts3, Nceh1, Ptcd2, Myh14, Spint2, Slit2, Tmem245, Asb2, Spsb1, Tmem201, Gaa, Adamtsl4, Sccpdh, Mlycd, Zbed4-ps1, Hk1, Entpd6, Lingo3, Gpr157, Ubc

Gene set: Srf-Regulated Cardiomyocytes Cardiomyocyte Exp2 GSE116030 1
Study: GSE116030
